# K562 YM155 10NM 24H

Organism: Homo sapiens
Source: Enrichr library Sciplex Drug Perturbation Signatures 2025
Set type: genes differentially expressed after treatment with a drug or compound
Resource: https://jaspar.elixir.no/

Up-regulated or higher (499):
AAK1, ABCC5, ABHD2, ACADM, ACSL3, ACSM3, ACTR3C, ACVR1, ADAM17, ADGRB3, AFF1, AGO2, AGO3, AGPAT4, AHCTF1, AKAP9, ANK1, ANK3, ANKLE2, ANKRD11, ANKRD12, ANKRD28, ANO10, ANO6, ANTXR2,
ANXA7, AP1S2, AP2B1, AP3B1, AP3D1, APTX, AQR, ARAP1, ARHGAP21, ARID1B, ARIH1, ARL15, ARMH3, ASAP1, ASCC1, ATP5PB, ATP5PF, ATP6V0A1, ATP6V0B, ATP7A, AVL9, BAZ1A, BAZ2A, BAZ2B, BCAT1,
BCAT2, BCCIP, BHLHE40, BICD1, BICRAL, BMPR2, BRCA1, BRD4, BRIP1, BSG, CALB1, CALR, CALU, CAMKMT, CARHSP1, CCNT2, CELF1, CEP83, CFAP251, CHAF1A, CILP, CLCN3, CLIC4, CLIP1, CLNS1A,
CLSTN1, CLTCL1, CMC4, CNOT6L, CNTNAP2, COA1, COG5, COLGALT1, COLGALT2, COMT, COX7A2L, CPEB4, CPPED1, CREB3L2, CREB5, CREBBP, CROCC, CSMD1, CSPP1, CTSB, CTSD, CUL5, CUX1, CYRIB, DCUN1D1,
DDX6, DENND4A, DENND4C, DEPDC5, DHCR7, DIDO1, DMD, DMXL1, DNAJC21, DNAJC9, DST, DTL, DYM, ECI1, EEF1A1, EFCAB14, EIF3J, EIF4G3, ELAPOR2, ELOF1, ELP4, EMC3, EPB41, ERBIN, ERC1,
ERMAP, ETFA, ETV1, EYA3, EZH2, FAM120B, FAM133B, FAM13A, FAM20B, FANCA, FARS2, FBXL18, FBXL20, FBXL3, FBXO11, FBXO9, FGD6, FLOT1, FLVCR1, FNBP4, FNDC3A, FNDC3B, FOXK2, FRYL, FTH1,
GAB2, GABRG3, GALNT11, GCLM, GDNF, GFPT1, GIT2, GLYR1, GNGT1, GOLGA4, GOLGB1, GOLPH3, GOSR1, GPATCH8, GPR107, GRB10, GSR, GSTP1, GTF3C1, H2AZ1, H2AZ2, HAUS1, HBA2, HBE1, HBG2,
HCFC1, HECTD2, HELZ, HERC2, HERC4, HIC2, HIP1, HLCS, HLTF, HNRNPF, HS2ST1, HSPA1A, HSPG2, IARS1, IDH1, INO80, IQGAP2, ITGB5, JARID2, JKAMP, KATNIP, KCTD20, KDM3A, KDM3B, KDM5A,
KDM6A, KIAA0232, KIF20B, KLHL24, KMT2C, KMT2E, KPNA6, KTN1, LAPTM4B, LARS1, LCORL, LDHD, LDLR, LGR4, LIMS1, LIN54, LINS1, LMBR1L, LONP2, LPCAT2, LPIN1, LPIN2, LRP6, MACROH2A1, MAN1A1,
MAP1B, MAP3K2, MAP4, MAP4K3, MARCHF3, MAST2, MBNL1, MBNL2, MBOAT7, MCM3AP, MCM7, MDM4, MED13L, MED15, METTL2B, MGAT5, MLLT10, MORC3, MORF4L1, MORF4L2, MRPL13, MRPS25, MSI2, MUSK, MYO18B,
N4BP2L2, NAA11, NAA35, NAMPT, NBAS, NCKAP1, NCOA1, NCOA4, NCOR1, NEBL, NEDD4, NEDD4L, NEMF, NF1, NFAT5, NIBAN1, NIPBL, NLK, NR2C2, NR6A1, NRDC, NRXN3, NSMAF, NUCB1, NUCB2,
NUDT4, NUMB, ODR4, OGA, ORAI2, OXNAD1, P2RX4, PACS1, PACSIN2, PARN, PATL1, PCDHB16, PCSK6, PDE3B, PDXK, PDZD8, PEX14, PHF14, PHGDH, PHIP, PHKB, PI4KA, PIAS1, PICALM, PIP4K2A,
PKN2, PLCL1, PNPT1, POGZ, PPIL2, PPP1R10, PPP1R12A, PPP1R14B, PPP2CA, PPP2R2D, PPP2R5C, PPP6R3, PRKACB, PRKCB, PSMA5, PSME3IP1, PTGES2, PTK2, PTP4A2, PTPN23, RAB11FIP1, RAB18, RAB5A, RAB6A, RABEP2,
RAD21, RAD54L, RAPGEF2, RARS1, RBM15, RBM39, RBM41, RCSD1, REV3L, RFX7, RHAG, RHBDD3, RHCE, RNF138, RNF168, RNF217, RNF24, ROCK2, RPL13A, RPL18, RPLP0, RPLP1, RPS29, RPS6KA3, RPS6KC1,
RPS8, RRP36, RSRP1, RTN3, RTN4, RUFY2, S100PBP, SAMD4A, SBF2, SCAF11, SCD, SCLT1, SCMH1, SCN9A, SDHA, SEC24A, SEC24B, SEC24D, SEC62, SEM1, SENP6, SEPTIN6, SESN2, SETD5, SFTPA2,
SHPRH, SHTN1, SIN3A, SLC25A37, SLC30A9, SLC38A1, SLC38A6, SLC44A5, SLC7A1, SLC7A11, SLCO2B1, SLF1, SMG6, SNX29, SNX9, SOCS4, SOD2, SORBS1, SOX6, SP3, SPATS2, SPG11, SPOP, SPPL2A, SPTBN1,
SQSTM1, SRSF10, ST3GAL2, ST8SIA6, STAM, STIM1, STRN3, STX3, SUB1, SUMF1, SYNGAP1, SYNRG, TACC1, TAOK3, TBC1D9B, TBL1X, TERF2, TES, THOC2, THSD4, TIMP1, TLK1, TLK2, TMEM120B, TMEM123,
TMEM131, TMEM135, TMEM144, TMEM248, TMEM50A, TMEM59, TMEM87A, TMOD1, TNPO1, TNRC6B, TOMM20, TPM4, TRA2A, TRAP1, TRAPPC8, TRIM38, TRIM44, TRPM7, TRPS1, TSC1, TTBK2, TTC17, TTC28, TTF2, TUSC3,
TXNRD1, UBAP1, UBC, UBE2D2, UBE2H, UBE2K, UBN1, UBR2, UBR3, UBTF, UBXN4, URGCP, USP34, USP39, USP48, USP6NL, USP8, VDAC2, VPS41, VPS51, VTI1A, VWA8, VWDE, WARS1, WASF2,
WDR41, WIPF2, WWP2, XPO1, XPO5, XPOT, YARS1, YDJC, YWHAB, ZBTB20, ZC3HAV1, ZFAND3, ZFYVE9, ZKSCAN1, ZMYM4, ZNF143, ZNF148, ZNF197, ZNF367, ZNF383, ZNF429, ZNF652, ZNF83, ZNRF1

Down-regulated or lower (498):
ABHD3, ABL2, ACBD3, ACSL4, ACTN4, ACYP2, ADAMTS3, ADAMTSL4, ADCY8, ADGRE2, ADGRV1, AFG2A, AGO1, AIG1, AKR1B10, ANAPC5, ANKRD13C, ANKRD17, ANKS1A, ANP32A, ANP32B, AOPEP, AP3M1, ARFGEF1, ARHGAP18,
ARID2, ARID4B, ASPH, ASPM, ATAD5, ATP11C, ATP2B1, ATRN, ATXN7L1, AZIN1, BACH2, BAZ1B, BBX, BCOR, BCR, BIN3, BLTP3B, BRAF, BRI3BP, BRWD1, CAB39, CAP1, CAPN2, CAPZA2, CASS4,
CBFA2T3, CBX5, CCAR1, CCDC14, CCDC57, CCNY, CCT4, CD46, CDC25C, CDC27, CDC37, CDCA8, CELF2, CENPF, CERS6, CFAP161, CFAP299, CFDP1, CFLAR, CHCHD2, CHCHD3, CHCHD6, CHD1L, CHD4, CHLSN,
CIZ1, CKAP2, CLSPN, CMC1, CMSS1, CNKSR3, CNOT1, COP1, CORO2A, CPED1, CRLF3, CSE1L, CSNK1G1, CTPS1, CTSH, CUL3, CYFIP1, DCAF5, DCAKD, DCBLD2, DDX46, DDX52, DEAF1, DFFA, DHX15,
DHX35, DIAPH1, DLGAP4, DLK1, DNAJC1, DNM1L, DNM2, DOCK11, DOCK2, DSTYK, DTNBP1, DYNC1H1, E2F3, ECD, EDARADD, EEF2, EEFSEC, EGFL7, EIF2B3, EIF3A, EIF3H, EIF5AL1, ELOVL6, ENO1, ENSA,
EPB41L5, EPC2, EPRS1, ESCO1, ESD, ESRRB, ESYT2, ETV6, EVL, EXOC4, EXOC6, EXPH5, FAF1, FAM135A, FAM171A1, FASTKD1, FBXW11, FBXW7, FDPS, FGF13, FHIT, FKBP5, FLNA, FSCN1, FUS,
FZR1, GALNT15, GALNT5, GAPDH, GATAD2B, GDI2, GFOD1, GGA3, GLG1, GLO1, GLUL, GMDS, GNAQ, GNPDA1, GPC5, GPHN, GRAP2, GRID1, GSE1, GSTCD, GTF3C2, H2BC11, HACD3, HBG1, HDAC8,
HIBCH, HM13, HMGCS1, HMGN1, HMMR, HNRNPA3, HNRNPH1, HOMER1, HP1BP3, HPCAL1, HSP90AA1, HSP90AB1, HSPD1, ILF3, IMMP2L, IPO11, IQGAP1, ITGAV, JUP, KANSL1, KCNQ5, KDM4C, KHDC1, KHDRBS1, KIAA1958,
KIF2C, KLHDC10, KNL1, KNTC1, KRT8, KSR1, LARP1B, LARS2, LATS1, LCOR, LDHA, LIN9, LMBR1, LOC112694756, LRBA, LRPPRC, LRRFIP1, LRRFIP2, LUZP1, LYRM4, MACF1, MAGT1, MAML2, MAML3, MAP3K5,
MAP3K7, MAP4K4, MAP7, MAPK14, MAPKAP1, MBTD1, MCAM, MCCC2, MEF2C, MEIOB, MEIS2, METAP2, MFSD11, MICU2, MIURF, MKI67, MMS22L, MOB3B, MRPS18B, MRTFA, MRTO4, MSN, MTDH, MTREX, MYB,
MYO1D, MYO3B, MYO9A, MZT2A, NAA25, NAV1, NCAM2, NCAPG, NDRG1, NDUFAF2, NEB, NETO2, NFATC3, NFIA, NGLY1, NMU, NNT, NOL4L, NOP58, NPAT, NR3C1, NRIP1, NSD3, NT5C2, NUDT5,
NUP155, NUP210, NUP214, NUP98, NUSAP1, OGFOD3, OLA1, OPA3, P4HA1, P4HB, PA2G4, PABPC1, PAICS, PARD3, PARD3B, PCBD2, PCDH9, PDCD11, PDE4D, PDLIM5, PDS5A, PDSS2, PGK1, PHACTR2, PHF12,
PIK3C2A, PKP4, PLCD1, PLEC, POFUT3, POLA1, POLK, POLR1B, POTEF, PPA1, PPARGC1B, PPIB, PPM1G, PPP1R9B, PPP2R5A, PRDX1, PRELID2, PRKAR1B, PRKDC, PRKRIP1, PRPF8, PSMA1, PSMD5, PSME4, PTPN2,
PTPN7, PTPRA, PTPRB, PUS7, QKI, RABL6, RAD51B, RAP1B, RBBP6, RBM19, RBM28, RBM6, REEP3, REPS1, RERE, RFX2, RHOBTB3, RHOH, RICTOR, RIPOR3, RNASE3, RNF149, RORA, RPL22, RPL35A,
RPL6, RPRD1A, RPS15, RPS27A, RPS4X, RPSA, RRM2, RSRC1, RSRC2, RUNX1, SCAF4, SCARB1, SCFD2, SCYL2, SDHB, SEC11A, SEC14L1, SEC31A, SEH1L, SELENOF, SEMA3A, SEMA3C, SEMA4B, SENP5, SENP7,
SEPTIN11, SEPTIN9, SERF2, SERPINA2, SET, SFSWAP, SGMS1, SH3BGRL, SH3GL3, SLC20A2, SLC25A16, SLC25A17, SLC25A42, SLC2A3, SLC30A6, SLC6A6, SLC6A8, SLC8B1, SMARCC2, SMC4, SMURF1, SMURF2, SMYD3, SND1, SNRPG,
SNX25, SOS1, SPATS2L, SRPK2, SRRM2, SRSF4, SSBP3, SSH2, ST3GAL3, ST6GAL1, STAT3, STAU2, STK24, STRBP, STT3B, STXBP5, SZRD1, TAC4, TAF3, TAGLN2, TAOK1, TENT2, TET1, TFB1M, TFDP2,
TFR2, TFRC, TGFBR3, TGOLN2, TIAL1, TIMM9, TLN1, TMEM181, TMEM184B, TMEM209, TMEM41B, TNIK, TNPO2, TOMM70, TOP2A, TOP3A, TOR1AIP2, TPI1, TPM3, TPR, TRIM33, TRIM66, TRIP12, TRMU, TRRAP,
TSC22D2, TTC27, TTC7B, TUBB, TXNIP, TYW1, UAP1, UBA2, UBA6, UBAP2, UBB, UBE2G2, UBE2Q2, UBE3C, UBE3D, UBP1, UBR4, UBR5, UFD1, UGGT1, UGP2, USP32, UTRN, VCL, VKORC1L1,
VPS13A, VPS53, WDFY3, WDPCP, WDR12, WDR4, WDR59, WSB1, WWOX, XXYLT1, YES1, ZBTB11, ZEB2, ZFPM2, ZFYVE28, ZNF106, ZNF146, ZNF207, ZNF292, ZNF33A, ZNF638, ZNF644, ZNRF3
